Organism: Homo sapiens
Source: Enrichr library LINCS L1000 Chem Pert
Set type: genes differentially expressed after treatment with a drug or compound
Resource: https://clue.io/

Up-regulated or higher (94):
ACVR1B, ADRA2A, ADRA2B, AHR, AKAP13, ALOX5AP, ANK2, ARSD, ASAP2, ATP2B1, ATXN2L, BAD, BAG3, BET1, CAPN10, CAPRIN1, CHD8, CLCNKB, CLN8, COMMD8, COPS7B, COPS8, CPOX, CUL9, DCAF11,
DTNA, DTX2, E2F1, EDEM3, GUF1, HAVCR1, HNRNPA3, HOXB8, HTR3A, HUNK, HUS1, IDH3A, IL16, ITCH, JADE2, JUN, KAZALD1, KCNJ12, KCNS1, KIR3DL1, KLHL26, KRT19P2, KRT31, KRT5, LGR4,
LIMCH1, LMF2, MAP3K7, MFNG, MPP3, MTCL1, NALF2, NOX4, NPHS1, NPHS2, NPY, NQO2, NRP1, NTRK2, P2RY14, P2RY2, PATJ, PDE3B, PGAM1, PLCE1, PLSCR2, PPIA, PPIE, PRNP, PRR14,
PSMD10, PTMA, PTPRJ, PYGL, RBCK1, RTN3, SEC23A, TALDO1, TANC2, TBC1D1, TBX10, TESK1, TEX10, TM6SF1, ULK2, YIF1B, YRDC, ZNF821, ZNF83

Down-regulated or lower (63):
- AURKA (aurora kinase A)
- DLGAP4 (DLG associated protein 4)
- BECN1 (beclin 1)
- LST1 (leukocyte specific transcript 1)
- EHMT1 (euchromatic histone lysine methyltransferase 1)
- DCAF8 (DDB1 and CUL4 associated factor 8)
- CROCC (ciliary rootlet coiled-coil, rootletin)
- ARTN (artemin)
- ZNF586 (zinc finger protein 586)
- ERG (ETS transcription factor ERG)
- CCNA1 (cyclin A1)
- ARHGAP28 (Rho GTPase activating protein 28)
- CCL5 (C-C motif chemokine ligand 5)
- ASRGL1 (asparaginase and isoaspartyl peptidase 1)
- GRID2 (glutamate ionotropic receptor delta type subunit 2)
- CD40 (CD40 molecule)
- EHD1 (EH domain containing 1)
- DDR2 (discoidin domain receptor tyrosine kinase 2)
- DSG2 (desmoglein 2)
- NMT1 (N-myristoyltransferase 1)
- CCZ1 (CCZ1 vacuolar protein trafficking and biogenesis associated)
- ELAVL1 (ELAV like RNA binding protein 1)
- CHRNG (cholinergic receptor nicotinic gamma subunit)
- CEP83 (centrosomal protein 83)
- AMZ2 (archaelysin family metallopeptidase 2)
- CDC45 (cell division cycle 45)
- DENR (density regulated re-initiation and release factor)
- C6orf62 (chromosome 6 open reading frame 62)
- EIF4E2 (eukaryotic translation initiation factor 4E family member 2)
- ARHGAP15 (Rho GTPase activating protein 15)
- BFAR (bifunctional apoptosis regulator)
- LOC644450
- ABI2 (abl interactor 2)
- KDELR2 (KDEL endoplasmic reticulum protein retention receptor 2)
- SLC27A3 (solute carrier family 27 member 3)
- IGHM (immunoglobulin heavy constant mu)
- CORO1A (coronin 1A)
- ADGRB3 (adhesion G protein-coupled receptor B3)
- CCT8L2 (chaperonin containing TCP1 subunit 8 like 2)
- CIB2 (calcium and integrin binding family member 2)
- GJB5 (gap junction protein beta 5)
- KLHL21 (kelch like family member 21)
- LYRM1 (LYR motif containing 1)
- AKT3 (AKT serine/threonine kinase 3)
- FKBP1A (FKBP prolyl isomerase 1A)
- ARPC2 (actin related protein 2/3 complex subunit 2)
- GNAS (GNAS complex locus)
- CALCB (calcitonin related polypeptide beta)
- AHNAK (AHNAK nucleoprotein)
- APOC4 (apolipoprotein C4)
- ACHE (acetylcholinesterase (Yt blood group))
- CTRB2 (chymotrypsinogen B2)
- ASGR2 (asialoglycoprotein receptor 2)
- MPC2 (mitochondrial pyruvate carrier 2)
- C2CD2 (C2 calcium dependent domain containing 2)
- ADRB2 (adrenoceptor beta 2)
- RAD51B (RAD51 paralog B)
- HGF (hepatocyte growth factor)
- CRLF2 (cytokine receptor like factor 2)
- NIT1 (nitrilase 1)
- HSPH1 (heat shock protein family H (Hsp110) member 1)
- CHIC2 (cysteine rich hydrophobic domain 2)
- MAN2B1 (mannosidase alpha class 2B member 1)

Gene set: CPC006 RKO 6H-ag14361-25.0
